# BRD-K35861449

Organism: Homo sapiens
Source: Harmonizome dataset LINCS L1000 CMAP Chemical Perturbation Consensus Signatures
Set type: small molecule perturbation
Association: gene-small molecule associations by differential expression of gene following small molecule perturbation
Measurement: gene expression by L1000 assay

Increased expression (66):
CDC42, HSD17B10, NSD3, EIF3M, HIVEP2, LDHC, IARS2, HTR1F, ADARB2, PTK2, PRKACG, MPP3, CAPZA1, DLG4, FAAH, UNC13A, SLC28A1, CNPY4, SSTR3, CDC42SE1, ADAMTS7, PTH1R, TESMIN, ITGB7, EFR3B,
DRD2, PDE1B, CTIF, FXR1, CPED1, TSPYL1, IQSEC3, MYO15B, PPIEL, GALNT8, EML2, MS4A5, KSR1, ACSM5, RASSF2, SLC9A5, ZDHHC8BP, DPH5, GFM1, DRC11, CELF3, INSRR, GCK, MKNK1, OR52A1,
SLC22A17, PDHA2, BMP8A, PDE10A, ADCY9, FGF23, ITGA2B, RPL6, NOVA2, OR10J1, MMP26, TESPA1, SPTLC1, APBB2, HDAC9, MAP7

Decreased expression (43):
NGRN, PLK1, VDAC1, BAD, SCAND1, SUPV3L1, RABGAP1, CD96, CIB1, CDC20, STAMBPL1, VEGFB, TANK, ADRA1B, YTHDF1, RPA4, CCNJ, SURF2, TMX2, AKT1, CPNE1, GPATCH3, IFNA8, H2BC15, CUEDC1,
PLA2G2F, UBE2Q1, THOC6, PFKL, AKR1C2, ZNF232, DPM2, ST8SIA1, JRKL, SIVA1, TBC1D8, PCDHB11, IDH2, CROT, AKR1C1, TRMT44, PRCC, FABP4
